Organism: Mus musculus
Source: Enrichr library RNAseq Automatic GEO Signatures Mouse
Set type: genes differentially expressed between conditions of a GEO RNA-seq study

Up-regulated or higher (249):
Abracl, AC164883.2, Acsl3, Acsl5, Adam33, Adcy6, Adgrg6, Adora1, Aifm3, Alox12b, Anxa11, Arhgap25, Arl4c, Arnt2, Arrdc2, Asb11, Aspg, Baalc, BC048546, Bmper, Bok, C1ra, C1s1, Cabp7, Cacna1g,
Cacng5, Camk2g, Catsperz, Cbln2, Cbln4, Ccdc22, Ccdc85a, Cd24a, Cd302, Cd34, Cd4, Cd7, Cdc42ep3, Cdr2, Ceacam9, Cep85, Cfap100, Chd9, Chn2, Chrm2, Chrna6, Chrnb3, Cited1, Cobl, Coch,
Col12a1, Col15a1, Cplx3, Cpne9, Crispld1, Cyp11a1, Cyp2s1, Cys1, Ddit4, Deptor, Dkkl1, Dmkn, Dnajc21, Doc2a, Drd5, Dscam, Efhd2, Emx1, Enpp2, Entpd3, Hlf, Epb41, Nbl1, Ephb2, Espn,
Evc, Evc2, Extl2, Fam163b, Fam234b, Fam43a, Fam78a, Fhl2, Fkbp4, Frmd5, Gabrg3, Gcnt2, Gcnt4, Rgs16, Glmn, Gls2, Gm34583, Golm1, Gpr88, Gria4, Gsta4, H2-T11-ps, H2-T23, Hcrtr1, Hjurp,
Hs3st2, Hspb3, Ifrd1, Igfbp4, Ighm, Il4ra, Iqgap2, Isoc1, Itga7, Kazald1, Kcnab3, Kcng4, Kcnk1, Kcnt1, Klf13, Klf9, Klhdc8a, Klhl2, Kremen1, Krt80, Ky, Lamc2, Larp1b, Lcat, Leprotl1,
LHFP, Lurap1l, Ly6d, Lynx1, Lypd6b, Macir, Mapk6, Masp1, Mb21d2, Mdfic2, Medag, Mkx, Mtmr10, Mtmr11, Mxra7, Myl4, Mylk3, Myo1b, Nefm, Nell1, Nlrp6, Nova1, Npnt, Nrep, Nrgn,
Ntn5, Olfm3, Olfml2b, Osbpl5, Oser1, Ovol2, Oxr1, Pamr1, Pcolce2, Pdp1, Peg10, Pepd, Phyhipl, Pip5k1b, Pak1, Plaat1, Plcb4, Plcl2, Plxdc1, Podxl2, Polr2m, Pou3f1, Ppm1h, Prkab2, Prss12,
Prss23, Psrc1, Ptgfrn, Racgap1, Raly, Rasa4, Rcan2, Rgs4, Rims3, Rnf227, Robo3, Rpl17-ps10, Rspo1, S1pr3, Satb2, Scg2, Scnn1a, Serpinb8, Serpini1, Sgpp2, Sh3bgrl2, Shisa5, Shisa6, Siae, Slc16a6,
Slc20a1, Slc36a1, Slc38a2, Slc4a11, Slc6a17, Sparc, Sparcl1, Spats2l, Spock1, Stac2, Stat4, Stk26, Susd2, Sv2c, Syndig1, Synm, Syt13, Sytl1, Sytl2, Tcf19, Tdg, Th, Thbs2, Tm6sf1, Tmem178,
Tmem215, Tmem232, Tmprss7, Tmsb10, Tmt1a, Tpd52, Trim66, Tspan14, Ttc9, Txnl4a, Uap1, Ube2e2, Vcpkmt, Vps33a, Vsig2, Vwc2l, Vxn, Whrn, Wnt2, Zfp180, Zfp275, Zfp57, Zmiz1, Zmynd8

Down-regulated or lower (250):
9330132A10Rik, Abcb4, Acot2, Adamts18, Adcy5, Adcy8, Adgrg2, Ahr, Ak5, Anks1b, Ap3b2, Ap3s1, Apaf1, Hap1, Arpp21, Arr3, Asb1, Ascl1, Asic4, Atp9b, Bace2, C7, Cacna1e, Cacna1h, Calb1,
Camk1, Camkv, Ccdc148, Ccnd1, Cdc42se2, Cdh9, Cdhr1, Cdkl4, Celf4, Ces1f, Cfap44, Chd3, Chid1, Chst9, Clspn, Cmtm4, Cntnap5a, Cntnap5c, Col22a1, Col23a1, Cpne6, Cracdl, Crim1, Crym, Csmd3,
Cspg4, Cyp4x1, D430019H16Rik, Dbpht2, Ddn, Dgat2l6, Dgkb, Dlgap1, Dnah2, Doc2b, Dock9, Dok5, Dpy19l3, Dpyd, Dzip1, Ebf2, Efcab3, Elapor2, Epha10, Epha6, Ephx1, Erich3, Fahd2a, Fat1, Fhl1,
Fignl2, Filip1, Fndc9, Fras1, Frzb, Fstl5, Galnt18, Gap43, Gm13772, Gm17916, Gm20589, Gm7832, Gnal, Gng4, Gng7, Gpr101, Gpr155, Gpr85, Grem2, Gria3, Grid2, Grm1, Grm5, Gucy2g, Hdac9,
Homer2, Hpcal1, Hrk, Htr1b, Htr2c, Hycc1, Igsf1, Igsf3, Il10rb, Inpp5d, Insyn2b, Itpkb, Jsrp1, Kcnd3, Kcng1, Kctd12, Kctd4, Klhl5, Krt1, Krt77, Lamb1, Ldhd, Limd2, Lmcd1, Lmo2,
Lmo3, Lmo7, Lpl, Lrp13, Lrrc10b, Lrrn1, Lrrtm4, Luzp2, Magi1, Mamdc2, Man1a, Marcksl1, Mas1, Mlip, Mroh5, Msra, Mycl, Myo16, Myt1, Nagk, Nav1, Ndp, Nectin4, Nfib, Nherf4,
Nkain2, Nkain3, Nlrx1, Nmbr, Nos1, Nptxr, Nsun7, Nt5dc3, Ntng1, Parm1, Pcbd1, Pcsk5, Pcsk9, Pde9a, Pdzrn4, Pea15a, Peak1, Penk, Pgam2, Plcz1, Plk5, Plppr1, Plxna3, Pnma3, Ppp1r2,
Prkcg, Ptk2b, Ptpn14, Ptpre, Ptprr, Pygl, Rapgefl1, Rasgef1a, Rbm20, Rfx3, Rgp1, Rhoq, Rlbp1, Rprm, Rxfp1, Rxrg, Ryr3, S100a10, Scn3b, Scn5a, Sh3bp4, Sh3kbp1, Sh3rf2, Shisa9, Shisal1,
Slc16a2, Slc22a3, Slc22a4, Slc29a4, Slc30a10, Slc37a1, Slc44a5, Slc6a7, Slco2a1, Slco5a1, Smarca1, Sms-ps, Smtnl2, Srpk3, Sstr1, Sstr3, St6gal1, St6galnac5, Stk32b, Stum, Susd5, Syn2, Syt17, Tac1, Tanc1,
Tbc1d9b, Tiam1, Tlk1, Tmem132e, Tmem8b, Tnfaip8l3, Trmt9b, Trpc4, Tspan13, Ttc22, Unc13b, Unc5c, Usp46, Vldlr, Vstm2a, Vwa3a, Wasf1, Wdr6, Wls, Xylt1, Yipf1, Zfp423, Zfp618, Zranb3, Zscan18

Gene list: Signatures Satb2-Defficient Vs Neocortex GSE123992 1
Study: GSE123992
